# Menadione_CHP-212

Organism: Homo sapiens
Source: Harmonizome dataset Tahoe Therapeutics Tahoe 100M Perturbation Atlas
Set type: drug perturbation
Association: gene-drug perturbation associations by differential expression of gene following drug perturbation
Measurement: gene expression by RNA-seq

Menadione perturbation in CHP-212 cell line (Tahoe Therapeutics)

Increased expression (100):
- DDX1 (DEAD-box helicase 1)
- HSPA5 (heat shock protein family A (Hsp70) member 5)
- EXT1 (exostosin glycosyltransferase 1)
- NRG1 (neuregulin 1)
- AKT3 (AKT serine/threonine kinase 3)
- MEF2A (myocyte enhancer factor 2A)
- MAP1B (microtubule associated protein 1B)
- HNRNPA2B1 (heterogeneous nuclear ribonucleoprotein A2/B1)
- TIPARP (TCDD inducible poly(ADP-ribose) polymerase)
- DSCAM (DS cell adhesion molecule)
- ARMC9 (armadillo repeat containing 9)
- REV3L (REV3 like, DNA directed polymerase zeta catalytic subunit)
- GULP1 (GULP PTB domain containing engulfment adaptor 1)
- HELZ (helicase with zinc finger)
- RAD23B (RAD23 nucleotide excision repair protein B)
- SSBP2 (single stranded DNA binding protein 2)
- ACSL3 (acyl-CoA synthetase long chain family member 3)
- KDM3A (lysine demethylase 3A)
- COL4A5 (collagen type IV alpha 5 chain)
- GNA13 (G protein subunit alpha 13)
- TFG (trafficking from ER to golgi regulator)
- HSP90AB1 (heat shock protein 90 alpha family class B member 1)
- LPP (LIM domain containing preferred translocation partner in lipoma)
- QKI (QKI, KH domain containing RNA binding)
- MON2 (MON2 regulator of endosome-to-Golgi trafficking)
- PSME4 (proteasome activator subunit 4)
- NAMPT (nicotinamide phosphoribosyltransferase)
- MARCHF6 (membrane associated ring-CH-type finger 6)
- POTEF (POTE ankyrin domain family member F)
- BCAT1 (branched chain amino acid transaminase 1)
- NPEPPS (aminopeptidase puromycin sensitive)
- EPS8 (EGFR pathway substrate 8, signaling adaptor)
- XPR1 (xenotropic and polytropic retrovirus receptor 1)
- PTEN (phosphatase and tensin homolog)
- PTPRE (protein tyrosine phosphatase receptor type E)
- KDM6A (lysine demethylase 6A)
- CADM1 (cell adhesion molecule 1)
- RPS6KC1 (ribosomal protein S6 kinase C1)
- NUFIP2 (nuclear FMR1 interacting protein 2)
- SOS1 (SOS Ras/Rac guanine nucleotide exchange factor 1)
- SEC31A (SEC31 homolog A, COPII component)
- CLTC (clathrin heavy chain)
- ENAH (ENAH actin regulator)
- SLC35F3 (solute carrier family 35 member F3)
- ITGA1 (integrin subunit alpha 1)
- KLHL24 (kelch like family member 24)
- MKLN1 (muskelin 1)
- HSP90AA1 (heat shock protein 90 alpha family class A member 1)
- SMCHD1 (structural maintenance of chromosomes flexible hinge domain containing 1)
- COL3A1 (collagen type III alpha 1 chain)
- TXNRD1 (thioredoxin reductase 1)
- GPC5 (glypican 5)
- ARID4B (AT-rich interaction domain 4B)
- SIK3 (SIK family kinase 3)
- MED13 (mediator complex subunit 13)
- VDAC1 (voltage dependent anion channel 1)
- MAPK6 (mitogen-activated protein kinase 6)
- BIRC6 (baculoviral IAP repeat containing 6)
- OSBPL8 (oxysterol binding protein like 8)
- MYO6 (myosin VI)
- WAC (WW domain containing adaptor with coiled-coil)
- ARIH1 (ariadne RBR E3 ubiquitin protein ligase 1)
- AHRR (aryl hydrocarbon receptor repressor)
- VCAN (versican)
- MED13L (mediator complex subunit 13L)
- YWHAZ (tyrosine 3-monooxygenase/tryptophan 5-monooxygenase activation protein zeta)
- PTK2 (protein tyrosine kinase 2)
- CDH2 (cadherin 2)
- IGFBP3 (insulin like growth factor binding protein 3)
- LIMCH1 (LIM and calponin homology domains 1)
- NUP58 (nucleoporin 58)
- RICTOR (RPTOR independent companion of MTOR complex 2)
- ZEB1 (zinc finger E-box binding homeobox 1)
- SMAD3 (SMAD family member 3)
- MSI2 (musashi RNA binding protein 2)
- APP (amyloid beta precursor protein)
- DYRK1A (dual specificity tyrosine phosphorylation regulated kinase 1A)
- NCKAP1 (NCK associated protein 1)
- LSAMP (limbic system associated membrane protein)
- TLK2 (tousled like kinase 2)
- COL4A2 (collagen type IV alpha 2 chain)
- PPP6R3 (protein phosphatase 6 regulatory subunit 3)
- ATXN2 (ataxin 2)
- ZFAND3 (zinc finger AN1-type containing 3)
- RNF145 (ring finger protein 145)
- GSK3B (glycogen synthase kinase 3 beta)
- BCKDHB (branched chain keto acid dehydrogenase E1 subunit beta)
- ZMAT3 (zinc finger matrin-type 3)
- PJA2 (praja ring finger ubiquitin ligase 2)
- ANKRD28 (ankyrin repeat domain 28)
- KCNK1 (potassium two pore domain channel subfamily K member 1)
- ZBTB20 (zinc finger and BTB domain containing 20)
- CCND1 (cyclin D1)
- SLC38A2 (solute carrier family 38 member 2)
- HSPA8 (heat shock protein family A (Hsp70) member 8)
- CALU (calumenin)
- HSPD1 (heat shock protein family D (Hsp60) member 1)
- XPO1 (exportin 1)
- BMERB1 (bMERB domain containing 1)
- TNPO1 (transportin 1)

Decreased expression (100):
IGF2, GAPDH, PTMA, PTPRD, MEIS2, RPLP1, TRIB2, SYT1, RPL19, TLE4, RPS6, RPL38, RPL23, DPH6, GBE1, HAND2, COL1A1, FMN1, BPTF, TCF7L2, FNBP1, DCAF7, RPL37A, LUC7L3, PFKFB4,
TMTC2, VIM, RPS12, TOP2A, PPFIBP1, VEGFA, UBR5, SLC16A3, NPM1, ITPRID2, RPL12, ERC2, RPL5, CDH10, RPL34, SPARC, EIF1, SCN9A, RPS3, LPIN1, TAS2R14, TBX2, RPS19, HILPDA, CA12,
LGR5, RPL36, AP2B1, CDK19, RPL18, HAS2, TPST1, RPL7, TMSB10, CENPF, CENPE, SMYD3, FAM13A, RPL28, XRN1, SLC25A37, PLAT, KIAA1217, RAB30, RPL9, ADGRB3, ANO6, PCM1, BNIP3, SON,
FHIT, PHOX2B, ANK2, GLG1, ANGPTL4, MBTD1, RPS27, RPL7A, PLOD2, JMJD1C, FBXW7, EIF2AK2, UNC5C, AKAP9, GNAS, RPL32, NCAM2, RALGAPA2, RPL26, RPS8, PIBF1, RPL35A, DGKD, RNF213, ENO1
